# SB 334867

Organism: Homo sapiens
Source: Enrichr library Proteomics Drug Atlas 2023
Set type: proteins whose abundance changes after treatment with a compound
Resource: https://www.nature.com/articles/s41587-022-01539-0

Up-regulated or higher (144):
PCYOX1L, FKBP7, CDS2, CRCP, IFITM3, ADCY9, FGB, FBXO46, TSPAN3, ANKEF1, ZNF888, P3H4, ZNF22, EPHB3, HYKK, ARHGAP28, TTYH3, PEX12, ENPP1, SON, TESC, FBXL16, ZNF267, DNAH5, WHR1,
TOMM20, ADCY5, MFAP3L, AMOTL2, TCEAL8, CNST, ZNF524, MFSD6, BACE2, CPTP, OSER1, VMA12, GPCPD1, KLHDC10, FJX1, CYP51A1, ZMYND19, CD63, ZNF189, PCGF5, MICB, CDK4, CSRNP1, ATP2C2, FKTN,
KIAA1191, IBTK, USP48, TPCN1, GRAMD1A, SLC29A2, PTPN18, ANKRD13C, SLC7A2, GIN1, ASAH1, ABHD13, HOXB9, SLC2A13, SKIL, MED30, SLC35F2, CCDC9, NDUFA11, NR4A1, B3GALNT2, MAP3K21, PLIN2, MVB12B, LMX1B,
SCRN3, BET1L, AHR, UPP1, SLC43A2, RETREG3, PHF1, FIBP, DOHH, BHLHE40, ARRDC1, NEK2, UST, KCNN4, MEX3C, RBMXL2, REV3L, SGMS1, ZNF675, TMEM67, MAGEA6, DNAJB5, HECA, PLEKHG2, ZNF714,
RUFY3, LIPA, SLC39A14, DUS4L, IP6K2, SLC43A3, FAM120C, CMTM4, PSMB9, MFAP3, ABITRAM, RPS26, ZNF239, RNF139, CSNK1G1, SLC38A7, CYP24A1, REX1BD, ADGRA3, GID4, SNX33, CCNG1, FAM171A2, ZNF827, ONECUT2,
MYOM2, FAR1, TCF7L2, CREBZF, ENC1, SEMA3C, ACTN4, ZNF513, SPTB, PIGX, ZNF8, SLC4A3, FGF2, MMP15, SYDE1, TMEM87B, RETSAT, CDCA3, SOX4

Down-regulated or lower (146):
ACAP3 ACTN3 ADGRF1 ADGRG6 AKAP12 ALDH1A1 ALDH1A3 ANKRD36C ARHGEF28 ARL2BP ATP5PF AURKAIP1 B2M B3GNT3 B4GALNT1 BBS2 BRD10 BTBD3 CACNA1E CALHM2 CALU CASKIN1 CDA CDC14A CDK6
CES2 CFAP410 CFAP57 CLDND1 CMC1 COA3 COPRS CPOX CPPED1 CTIF CYTH3 DBNL DCBLD1 DENND3 DHRS2 DLG1 DNAH2 DNM1 EIF3C EMP3 ENTR1 EPB41L5 ERMARD F10 F8
FBXL17 FDFT1 FGFBP1 FOSL2 GALNT6 GAREM1 GPRASP2 HINFP IL6ST JPT1 KCTD12 KIAA1217 KLF2 KLHL9 KMT2C KSR2 LEPROTL1 LIMA1 LRRK1 LSM3 LUC7L2 LYSMD2 MED22 MIER2 MINDY2
MTFR1L MYH7B MYO18B MYO7B MYT1 NCOR1 NFKBIE NR2F2 NUDT18 ODF2L PIWIL2 PLEKHH2 PLK4 PPARG PPP2R5B PRAG1 PROS1 PRR36 PTPDC1 PTPRD RASA2 RASSF8 RBMXL3 RCBTB1 REEP1
RETREG1 RMDN2 RUSC2 SAXO6 SAYSD1 SEPHS2 SHANK3 SLC19A2 SLC38A12 SMAD3 SMARCD3 SMO SOS2 SPTBN5 STMN2 STYK1 TACSTD2 TIPE1 TMEM184A TMSB10 TNFRSF12A TPK1 TPM1 TPM3 TPST1
TRAPPC6A TRIML2 TTLL4 TXNDC15 UNC80 VAV1 VGLL4 WASF2 YPEL5 ZBED2 ZBTB4 ZBTB43 ZFP30 ZFP64 ZFYVE28 ZNF362 ZNF414 ZNF428 ZNF552 ZNF566 ZRSR2
